Gene set: CPC006 NCIH2073 6H-azd8055-10.0
Species: Homo sapiens
Database: Enrichr library LINCS L1000 Chem Pert
Set type: genes differentially expressed after treatment with a drug or compound
Resource: https://clue.io/

Up-regulated or higher (57):
- AGK (acylglycerol kinase)
- AKIRIN2-AS1
- AKR1A1 (aldo-keto reductase family 1 member A1)
- APMAP (adipocyte plasma membrane associated protein)
- APOC4 (apolipoprotein C4)
- ATP2C1 (ATPase secretory pathway Ca2+ transporting 1)
- ATP5F1D (ATP synthase F1 subunit delta)
- CAPG (capping actin protein, gelsolin like)
- CBLL1 (Cbl proto-oncogene like 1)
- CDC14B (cell division cycle 14B)
- CGA (glycoprotein hormones, alpha polypeptide)
- CHRNG (cholinergic receptor nicotinic gamma subunit)
- COL1A1 (collagen type I alpha 1 chain)
- CTAGE11P (CTAGE family member 11, pseudogene)
- DENND2D (DENN domain containing 2D)
- DENR (density regulated re-initiation and release factor)
- ELP4 (elongator acetyltransferase complex subunit 4)
- ENDOU (endonuclease, poly(U) specific)
- ENPP1 (ectonucleotide pyrophosphatase/phosphodiesterase 1)
- ERG28 (ergosterol biosynthesis 28 homolog)
- FAM53C (family with sequence similarity 53 member C)
- FRS2 (fibroblast growth factor receptor substrate 2)
- FUBP1 (far upstream element binding protein 1)
- GFAP (glial fibrillary acidic protein)
- GP2 (glycoprotein 2)
- HLA-DRA (major histocompatibility complex, class II, DR alpha)
- IKBKB (inhibitor of nuclear factor kappa B kinase subunit beta)
- ITGA7 (integrin subunit alpha 7)
- KCNMA1 (potassium calcium-activated channel subfamily M alpha 1)
- KCNN4 (potassium calcium-activated channel subfamily N member 4)
- KDR (kinase insert domain receptor)
- KRT38 (keratin 38)
- LDB1 (LIM domain binding 1)
- LMO4 (LIM domain only 4)
- NACA (nascent polypeptide associated complex subunit alpha)
- NPRL3 (NPR3 like, GATOR1 complex subunit)
- NRF1 (nuclear respiratory factor 1)
- PKLR (pyruvate kinase L/R)
- PPP2R5A (protein phosphatase 2 regulatory subunit B'alpha)
- PPP2R5D (protein phosphatase 2 regulatory subunit B'delta)
- PRCP (prolylcarboxypeptidase)
- PTK2B (protein tyrosine kinase 2 beta)
- PTMA (prothymosin alpha)
- SIGLEC8 (sialic acid binding Ig like lectin 8)
- SPICE1 (spindle and centriole associated protein 1)
- TG (thyroglobulin)
- TMEM230 (transmembrane protein 230)
- ZNF783 (zinc finger protein 783)
- ZNF787 (zinc finger protein 787)
- ZNF79 (zinc finger protein 79)
- ZNF821 (zinc finger protein 821)
- ZNF862 (zinc finger protein 862)
- ZNF91 (zinc finger protein 91)
- ZNHIT2 (zinc finger HIT-type containing 2)
- ZNHIT3 (zinc finger HIT-type containing 3)
- ZNHIT6 (zinc finger HIT-type containing 6)
- ZYX (zyxin)

Down-regulated or lower (94):
MYBL2, CYLD, PPP2R5D, ARPC2, CORIN, CASP10, KCND3, GADD45B, CA12, ADH5, AAK1, ARID4B, PLXNB1, HSPH1, RAB11B, INTS9, CPA2, ATP6V1D, FMO5, MELK, NCR1, DNAJC22, APEH, RFPL2, INPP1,
TMEM267, CDC6, EED, TMEM258, DEFB1, ANGPT2, DTNA, E2F4, DSG2, DENND6B, ZNF586, JMJD7, SPINK2, ARHGAP35, IDH2, FKBP4, ASB4, B4GALT7, APBB2, GBA3, AURKA, LMF2, FNBP1, NREP, CENPC,
FLAD1, RNASEH2A, CSF2RA, OXCT1, ANXA11, NTRK2, PLXNA1, AOX1, NRG1, DNPH1, CYP4F11, CELSR2, ZBTB3, KNOP1, SLC38A6, CDKN1C, AMZ2, ATP8B2, HNRNPH2, CFLAR, AQP1, BATF, C19orf53, ITGA2, BSPRY,
CD4, FBXO9, STXBP2, CREBBP, IGFBP1, IGHM, IFNA2, CTNND1, ATP5PO, ASIC2, ADCY2, CRB1, FIRRM, SLC30A10, CORO1A, ADAMTS2, MAPKAPK5, C2, SOX11
